Gene list: GSK-461364
Species: Homo sapiens
Database: Enrichr library LINCS L1000 Chem Pert Consensus Sigs
Set type: genes differentially expressed after treatment with a drug or compound
Resource: https://maayanlab.cloud/sigcom-lincs/#/Download

Up-regulated or higher (242):
AATF, ACP5, ACTN1, ACTN4, AIMP2, AMIGO2, AMMECR1, AMZ2, ANKRD27, ANPEP, AP3D1, ARNT2, ASXL2, AURKA, BAG2, BAG3, BCAT1, BIK, BIRC5, BUD23, CAB39, CAV1, CCDC86, CCNB1, CCT6A,
CD55, CD86, CDA, CDC20, CDH1, CDR2L, CHERP, CHORDC1, CHST11, CLDN3, CLIC1, CNIH4, CNOT4, COCH, COL4A2, COLEC12, COTL1, CRABP2, CRYBG1, CSNK1D, CXCL3, CYP1B1, CYTIP, DDX10, DDX39A,
DENND1B, DHCR24, DKC1, DNAJC2, ECHDC1, ECM1, ECPAS, EIF3B, EIF5B, ELF4, ELOVL1, EMC8, EMP3, ESF1, ESR1, FADD, FASN, FDPS, FKBP11, FOSL1, FTH1, FTSJ3, FXYD5, GAL, GATA2,
GLIPR1, GPR171, GPRC5A, GSE1, GTF3A, HBD, HGS, HMG20B, HSP90AB1, HSPA8, HSPE1, HSPH1, IGF2BP3, IL10RA, INAVA, INPP4B, IRAK1, ITGA3, ITGA6, ITPR3, JADE2, JCHAIN, JMJD6, KEAP1, KIF14,
KIF5B, KPNA2, KPNA4, KRT18, KRT81, LAMP1, LARP1, LCP1, LEF1, LEFTY1, LPL, LPXN, LRRC59, LSS, MAD1L1, MAGEA12, MAGEA3, MAGEA6, MAL, MAP4K4, MAP7D1, MAPKAPK5, MBD2, MED1, MFSD12,
MGLL, MICALL1, MLPH, MOK, MRPL18, MSMO1, MT1E, MT1F, MT1G, MT1H, MT1HL1, MT1M, MT1X, MT2A, MTIF2, MYBL1, MYO1E, NCOR2, NOP16, NPC1, NPTX2, NSDHL, NT5E, NUP93, ODC1,
OSBPL2, OSBPL3, PDGFC, PDXK, PFDN2, PHLDA1, PIEZO1, PITPNC1, PLK1, PNO1, PODXL, POLG2, POLR3E, POLR3G, POMP, PPARG, PPP3CA, PRPF3, PSAT1, PSMA7, PSMB1, PSMB2, PSMC5, PSMD1, PSMD11,
PSMD12, PSMD2, PWP2, PXN, QPRT, RAB5C, RBM34, RDH11, RHBDF2, RNASEH1, RPL36AL, RREB1, RRS1, RTCA, S100A10, SCD, SEC62, SERINC5, SERPINA1, SERPINA5, SH2B3, SLC2A1, SLC35F2, SLC38A1, SLC39A8,
SLC3A2, SLC43A3, SLC7A11, SLC7A5, SMTN, SNX10, SPR, SQLE, SQSTM1, SSBP1, STEAP3, STK10, SYNCRIP, TAF9, TCL1A, TCP1, TFF1, TGFB1, TGFBI, TIMM13, TMC6, TMEM158, TNFRSF17, TPBG, TPD52,
TPM4, TPSAB1, TPSB2, TRIB3, UBE2S, UPP1, USP7, UTP14A, VAMP8, VSIG4, WT1, YKT6, ZBED2, ZMYND8, ZNF165, ZNF91, ZYX

Down-regulated or lower (245):
AAMDC, ACADM, ACTA2, ADGRG6, AGT, AHCY, AHR, AKR1C3, AKR7A2, ALDH1A1, ALDH2, ALDH3A1, ALDH3A2, ALDH6A1, ANG, ANK3, AP3M2, ARG1, ASPN, ATAD2, ATP1B1, ATP5MC2, ATP8A1, B4GAT1, BBOX1,
BNIP3L, BTBD3, C1R, C1S, CAMK2N1, CAMLG, CCNE2, CCNF, CCP110, CD200, CD302, CDC45, CDCA4, CDH2, CDK1, CDK2, CFH, CHEK2, CIRBP, CLNS1A, CNNM3, COL1A2, COL3A1, CPNE3, CPS1,
CRIP1, CRYL1, CST3, CXCL10, CXCL9, CYB5A, DCAF16, DCN, DDT, DDX3Y, DDX60, DEPP1, DHFR, DMD, DTL, DUSP11, DUT, EAPP, ECHDC3, EFEMP1, EFNB2, EFNB3, EIF1AY, EIF3L, ERAP1,
ERGIC3, EZH2, F12, FANCI, FBXO3, FEN1, FIS1, FMO2, FMO3, FMO5, GAS1, GATM, GCA, GCH1, GINS1, GMCL1, GOLGA7, GSTA1, GSTA4, GTPBP8, GUSB, HADH, HAUS4, HELLS, HLA-B,
HLA-F, HLF, HLTF, HNRNPH2, HOXA5, HSDL2, ID4, IDH2, IFI27, IFI6, IFITM1, IFNGR1, IL2RG, IMPA2, IRF9, KCNE4, KCNJ2, KDM5D, LAMP5, LANCL1, LIG1, LMNB1, LTA4H, LZTFL1, MAB21L1,
MAGEH1, MANSC1, MAP2K6, MARCKSL1, MAT2B, MBP, MCM2, MCM3, MCM4, MCM5, MCM6, MGP, MLF1, MMUT, MOAP1, MORC4, MPZL2, MSH6, MSRB2, MTMR11, MXI1, MXRA5, MYBPC1, NDRG2, NID2,
NISCH, NOP53, NOTCH3, NREP, NUSAP1, OAT, OXA1L, PBXIP1, PCLAF, PCNA, PCYOX1, PCYOX1L, PHKA2, PMM1, PNMA2, PRIM1, PRPS2, PSIP1, PTGER4, PTN, PXMP2, RAB33B, RAD51AP1, RANBP1, RBBP4,
RECK, REEP1, RELN, RGS4, RGS5, RHOBTB1, RP2, RPL36, RPS4Y1, RRM1, RRM2, RUFY3, SCAND1, SCGB2A1, SELENOP, SERPINB3, SERPINB4, SLC15A2, SLC16A4, SLC17A3, SLC25A24, SLC25A6, SLC37A4, SOX11, SPAG16,
SPINK2, STAT1, STMN2, SYNE2, SYT11, TAF7, TCEAL1, TCN1, THAP12, THBS2, TM2D1, TM2D3, TMEM106C, TMEM14A, TMEM38B, TMEM45A, TMPO, TMSB15A, TNFSF10, TOP2A, TOPBP1, TOR1AIP1, TRIM22, TSPAN6, TUBA1A,
TYMS, UBE2A, UBE2C, UBE2D1, UBR7, UCP2, UGT2B28, UNG, UQCRQ, USP1, VCAM1, WEE1, WFDC2, WWTR1, YPEL1, YPEL5, ZBTB18, ZDHHC13, ZSCAN18, ZWINT
